# Sox5 Sox6 Pressure Overload GSE60538 1

Organism: Mus musculus
Source: Enrichr library RNAseq Automatic GEO Signatures Mouse
Set type: genes differentially expressed between conditions of a GEO RNA-seq study

Up-regulated or higher (250):
6430548M08Rik, Abca9, AC109138.1, Acsf2, Actn1, Adamtsl2, Adcy7, Adgre1, Agrn, Ahnak2, Ankrd1, Ankrd45, Anxa2, Apoe, Arhgap30, Arhgap45, Arhgdia, Asxl1, Atp11a, Atp8a2, Atp9a, AU040320, Azin1, B4galt5, Bambi,
Bcl2, Bend4, Bgn, Blk, C1s1, C3, C4b, Cacna1h, Cacnb1, Carns1, Ccdc80, Ccn2, Ccnd2, Cd151, Cd209a, Cd302, Cd84, Cfap43, Cfh, Cgref1, Chpf, Cltb, Clu, Col14a1, Col16a1,
Col1a2, Col8a1, Comtd1, Cox19, Crispld2, Crlf1, Csf1r, Ctps1, Ctsa, Ctss, Ctsz, Cttn, Cul7, Cysltr1, Cyth4, Dbn1, Dcn, Des, Dkk3, Dpysl3, Eda2r, Edn3, Eef1a1, Efhd2, Ehd4,
Elf4, Eno1, Entrep1, Ephx1, Epn3, Esyt1, Etv5, Fasn, Fat1, Fcgr2b, Fcgr3, Fermt3, Fgf6, Fgl2, Flnc, Fn1, Fstl1, Gcnt1, Gcnt2, Gm12481, Gm19426, Gm20431, GM20721, Gm44503, Gnao1,
Gpm6b, Gpnmb, Gpx1, Gpx3, Grk5, Hacd4, Hexa, Hk1, Hopx, Iah1, Dap, Il10ra, Insig1, Itgax, Itgb5, Jpt1, Kcnj14, Kcnq3, Kif26b, Klhdc7a, Krt80, Lad1, Laptm5, Lcn2, Lgals3,
Lilrb4a, Lilrb4b, Lman1l, Lrp1, Lrp8, Lum, Lyz2, Map1a, Gck, Masp1, Mcmdc2, Mfap4, Mfap5, Mgl2, Mgp, Mmp2, Mmp23, Mpeg1, Mrc1, Mrc2, Mt2, Mthfd2, Mttp, Mvp, Mybpc2,
Myh7b, Myo1c, Myo9b, Nckap1l, Ndnf, Nherf4, Nmrk2, Myc, Nppa, Nrbp2, Nrtn, Numbl, P4hb, Pakap, Pam, Pamr1, Paqr7, Parm1, Pcolce, Pcolce2, Perp, Pfkp, Phlda3, Phldb2, Pi16,
Pirb, Pla1a, Pld3, Plp2, Plppr2, Plxnb2, Postn, Ppm1e, Prg4, Prkcd, Prmt2, Prnp, Psat1, Ptk2b, Ptms, Ptprn, Rab31, Rangap1, Rasgef1a, Rassf2, Rgs10, Rassf4, Rpl10a-ps1, Rtn4, Ryr1,
S100a13, S100a4, Scn1b, Serpina3n, Serpinb6b, Serpinf1, Serping1, Sh3bp2, Shisa4, Shmt1, Shroom3, Sirpa, Slc38a4, Slc39a13, Slc9a3, Sntb1, Sorbs2, Sparc, Srgap3, Srpx, Sulf1, Svep1, Synpo2l, Tgfb2, Thbs1,
Thbs3, Thbs4, Timp1, Timp2, Tmem106a, Tmem176a, Tmem176b, Tmem184c, Tmem278, Tmem43, Tnc, Tnfsf12, Lcp1, Tpd52, Tprn, Tram2, Trf, Trim47, Tro, Tspo, Tubb2a, Ucp2, Unc93b1, Vim, Zdhhc9

Down-regulated or lower (250):
Abhd18, Acaa2, Acadm, Acads, Acadvl, Acat1, Acot7, Acsl1, Acsl6, Acsm5, Acy1, Acyp2, Adk, Adra1a, Aifm1, Akr1b1, Aldh6a1, Aldob, Amph, Ankrd9, Apln, Apool, Art3, Asb14, Atg10,
Atp2a2, Atp5f1c, Atp5f1d, Atp5mc1, Atp5mc3, Atp5mk, Atp5pb, BC004004, Bckdhb, Ca14, Cabcoco1, Cacna1s, Cds1, Chpt1, Chrm2, Clcn1, Clpp, Cmss1, Cmya5, Cngb3, Coq10a, Coq9, Cox10, Cox5a, Cox5b,
Cox6a2, Cox7a1, Cox7c, Crat, Ctnna3, Cul5, Cyc1, Dbt, Dcakd, Dcun1d2, Dele1, Dennd4b, Dmd, Dnajc28, Dpyd, Drc8, Dut, Eci1, Eepd1, Eif4e, Endog, Epm2a, Erbb4, Etfa, Etfb,
Etfbkmt, Etfdh, Exoc2, Fah, Fastk, Fbxo31, Fsd2, Gbe1, Gca, Gm13340, Gm14267, Gm31663, Gm9755, Gpr22, Gpsm1, Grb14, Gstk1, Gstm7, Hadh, Hdac11, Hdlbp, Helt, Hibadh, Hibch, Hnmt,
Hsd17b10, Idh3a, Idh3b, Immp2l, Ipo13, Kbtbd3, Kcnd2, Kcnj3, Kcnv2, Kctd9, Klhl23, L2hgdh, Ldhb, Dld, Lgi3, Lrrc14b, Lrrc39, Lrrc4b, Lysmd4, Macrod1, Maob, Map3k5, Mb, Mcee, Mcrip2,
Mdh1, Memo1, Mfn1, Mgst3, Mims1, Mkks, Mlxipl, Mmadhc, Mmut, Mpc1, Mpc2, Mrpl23-ps1, Mrpl42, Mrpl50, Mrps22, Mrps31, Mrps28, Mrps35, Mrps9, mt-Co1, mt-Nd1, Mtres1, Myl2, Myl3, Myzap, Naxd,
Ndufa5, Ndufab1, Ndufaf7, Ndufs4, Ndufs7, Ndufs8, Ndufv2, Ndufv3, Nek7, Nelfcd, Nipsnap2, Nmnat3, Nt5c3, Nudt7, Oat, Opa1, Oxct1, P2ry1, Pank1, Pcca, Pccb, Pdha1, Pdhb, Pdhx, Pdlim4,
Pdpr, Pfkfb1, Phyhd1, Pitpnc1, Pkia, Pla2g4e, Polr3g, Ppa2, Ppp1r9a, Ppp2r3a, Prrg1, Psme1, Psme4, Ptcd3, Pxmp2, Pyurf, Rab21, Rab28, Raf1, Ralgapa2, Rhbdl3, Rnps1-ps, Rps2-ps10, Rps6ka2, Ryr2,
Sbk2, Sdhb, Sdhc, Sgca, Sgo2a, Sh3rf2, Sirt3, Slc20a2, Slc25a11, Slc25a12, Slc25a13, Slc25a3, Slc25a34, Slc25a4, Slc2a12, Slc40a1, Slc60a2-ps2, Smco1, Snrpn, Sod2, Sox6, Ssbp2, Stk24, Sucla2, Suclg1,
Tbc1d32, Tfdp2, Timmdc1, Tmem143, Tmem150c, Tmem164, Tmem38a, Tmlhe, Tnni3, Trdn, Trim63, Tstd3, Ttll1, Ube2e3, Ugp2, Ung, Uqcrb, Uqcrc1, Uqcrc2, Uqcrfs1, Whrn, Wif1, Yars2, Yipf7

Study: GSE60538
